# BX 912

Organism: Homo sapiens
Source: Enrichr library Proteomics Drug Atlas 2023
Set type: proteins whose abundance changes after treatment with a compound
Resource: https://www.nature.com/articles/s41587-022-01539-0

Up-regulated or higher (148):
DPP7, OPA3, TP53, LAMA3, CLK4, PTPRU, LIPH, CCDC158, QSOX1, GSS, MISP3, ABLIM2, KIAA0232, NR3C1, CDK10, KLF13, NCKAP5L, STK17A, NHS, KLF4, MAST2, VGF, ZNF268, SIVA1, CCNT2,
CDC37, CEMIP, CDKN1A, SELENOK, BSN, OTX1, ALAS1, ARG2, ADCY10, RHOB, PLAU, FGFBP1, SLC7A11, DLG5, DUSP4, FBXL8, CTH, CTHRC1, LMBRD1, MPV17L2, EXT1, COQ8A, CYP24A1, FN1, SLC26A11,
ULBP1, OPTN, HBA1, CD55, LETMD1, TTC14, FAS, EPDR1, RBL2, CTSL, DPP4, FGB, BTBD3, BRD9, SERPINB5, F5, IFRD1, SPATA20, SIDT2, IGFBP3, MORC4, TSPAN3, SMIM19, RNASE4, PIP,
ZNF451, RREB1, IRF6, CNTNAP3, TEP1, NR4A2, NECTIN2, NT5E, TDG, NIPSNAP3A, COL14A1, LMO7, FUCA1, CMPK2, TAF1D, C1QTNF3, ISG15, ERCC6, NTAN1, SLC30A6, PLAUR, PCMTD2, ORC1, RHBDD1, SESN2,
DNASE2, CLK1, CD63, MYO1E, IGF1R, PDCD4, GPRC5A, MKNK2, EPB41L1, RAB33B, GDF15, C4BPA, CCN2, BBS2, PLEKHA2, ANKH, AP1S2, IKBIP, MMP14, RAP1B, AREG, NR4A1, AHR, NECTIN3, CCNQ,
SKIL, ICAM1, VTN, MAP4, TIMP3, PLEC, TNFAIP3, FBXL6, MPZL2, FOXO1, DAP, AZGP1, PLIN2, PDLIM3, SERPINE2, MDM2, SBSN, TANGO2, PRG4, TACSTD2, IL10RB, SESN1, SCARB2

Down-regulated or lower (147):
AKAP11, AMD1, ANKLE2, ANKRD10, ANKRD52, ANO8, APEX2, ARHGEF39, ARHGEF40, ATAD2, AUNIP, AZIN1, B4GALT5, BCAR3, BCKDK, BICD1, BUB1B, C2CD3, CABLES2, CADPS2, CARD10, CBLC, CBX2, CCDC71, CCDC88A,
CCDC97, CCNF, CDC20, CDC25B, CDC6, CDCA7, CDK4, CEP55, CEP72, CPAP, CRIM1, CTNNAL1, CUEDC2, DNAJB5, DOK1, DTL, DUOX1, EHF, ENTPD4, ERCC8, ESCO2, F3, FADD, FADS1, FAM193B,
FBXO5, FDFT1, FEM1A, GCAT, GLMP, GMNN, H3C1, HAS3, HELLS, HLA-F, HMGCR, HPCAL4, INPP5J, KLHL21, KLK6, LDLR, LIPE, LRR1, LSM11, LTBR, MALT1, MCM10, MELK, MFSD6, MID1IP1,
MMACHC, MSH5, MT2A, MTF1, MYBL2, MYO10, N4BP1, NAV3, NES, NLGN2, ODC1, OSCP1, PCLAF, PCSK9, PPME1, PRAG1, PRICKLE3, PROCR, PSRC1, RAD54B, RESF1, RHOBTB3, RNF145, RPGRIP1L, RPS6KA4,
RPUSD1, RRM2, SAPCD2, SCD, SKA3, SLBP, SLC19A2, SLC1A3, SLC20A1, SLC26A2, SLC2A4RG, SLC5A3, SOX4, SPC24, SQSTM1, SS18, SYDE1, TIGD5, TIMM8B, TK1, TNFRSF12A, TNFRSF1A, TPGS2, TRPT1, TSC22D2,
TTLL4, TYRO3, UBE2C, UBE2S, UBE2T, UBE3D, UGCG, UHRF1, USP37, WBP2, WDR54, WEE1, WNT16, WSB2, ZC3H10, ZCCHC2, ZFP36L2, ZMYND19, ZNF189, ZNF507, ZNF557, ZRANB1
